Gene set: CPC006 EFO27 6H-mk-2206-10.0
Species: Homo sapiens
Database: Enrichr library LINCS L1000 Chem Pert
Set type: genes differentially expressed after treatment with a drug or compound
Resource: https://clue.io/

Up-regulated or higher (84):
- ITGA6 (integrin subunit alpha 6)
- CDKN1B (cyclin dependent kinase inhibitor 1B)
- EIF4B (eukaryotic translation initiation factor 4B)
- HSPA1L (heat shock protein family A (Hsp70) member 1 like)
- PGM1 (phosphoglucomutase 1)
- NPAS1 (neuronal PAS domain protein 1)
- ICMT (isoprenylcysteine carboxyl methyltransferase)
- ALDOA (aldolase, fructose-bisphosphate A)
- ARRB2 (arrestin beta 2)
- AAK1 (AP2 associated kinase 1)
- DECR2 (2,4-dienoyl-CoA reductase 2)
- FAM50A (family with sequence similarity 50 member A)
- CLIP1 (CAP-Gly domain containing linker protein 1)
- HNRNPH2 (heterogeneous nuclear ribonucleoprotein H2)
- CLTA (clathrin light chain A)
- ATF7IP (activating transcription factor 7 interacting protein)
- TAF1D (TATA-box binding protein associated factor, RNA polymerase I subunit D)
- IER3IP1 (immediate early response 3 interacting protein 1)
- NR3C1 (nuclear receptor subfamily 3 group C member 1)
- IPO7 (importin 7)
- CSF2RA (colony stimulating factor 2 receptor subunit alpha)
- DNAH6 (dynein axonemal heavy chain 6)
- CACNA1I (calcium voltage-gated channel subunit alpha1 I)
- CALB2 (calbindin 2)
- ATP2C1 (ATPase secretory pathway Ca2+ transporting 1)
- GNAI2 (G protein subunit alpha i2)
- PUM2 (pumilio RNA binding family member 2)
- SPAG7 (sperm associated antigen 7)
- TMED10 (transmembrane p24 trafficking protein 10)
- FZD2 (frizzled class receptor 2)
- HAGH (hydroxyacylglutathione hydrolase)
- KIAA0753 (KIAA0753)
- ZNF91 (zinc finger protein 91)
- BTN3A3 (butyrophilin subfamily 3 member A3)
- CNKSR1 (connector enhancer of kinase suppressor of Ras 1)
- LARP1 (La ribonucleoprotein 1, translational regulator)
- CIZ1 (CDKN1A interacting zinc finger protein 1)
- LMO4 (LIM domain only 4)
- NPR2 (natriuretic peptide receptor 2)
- CNTN2 (contactin 2)
- FUBP1 (far upstream element binding protein 1)
- CLEC4A (C-type lectin domain family 4 member A)
- CAPN1 (calpain 1)
- SASH3 (SAM and SH3 domain containing 3)
- DNTTIP2 (deoxynucleotidyltransferase terminal interacting protein 2)
- CD63 (CD63 molecule)
- CPNE3 (copine 3)
- RACGAP1 (Rac GTPase activating protein 1)
- ITGA5 (integrin subunit alpha 5)
- LAMP2 (lysosome associated membrane protein 2)
- STX1A (syntaxin 1A)
- ENTREP3 (endosomal transmembrane epsin interactor 3)
- AGK (acylglycerol kinase)
- GLRX (glutaredoxin)
- DTNA (dystrobrevin alpha)
- GTF2F1 (general transcription factor IIF subunit 1)
- OXA1L (OXA1L mitochondrial inner membrane insertase)
- CCNA2 (cyclin A2)
- HACD3 (3-hydroxyacyl-CoA dehydratase 3)
- TMEM230 (transmembrane protein 230)
- CCR3 (C-C motif chemokine receptor 3)
- CAPN10 (calpain 10)
- CDYL (chromodomain Y like)
- APMAP (adipocyte plasma membrane associated protein)
- DNAH17 (dynein axonemal heavy chain 17)
- PTK2B (protein tyrosine kinase 2 beta)
- GRIK1 (glutamate ionotropic receptor kainate type subunit 1)
- CASP1 (caspase 1)
- IL13RA1 (interleukin 13 receptor subunit alpha 1)
- IFNA2 (interferon alpha 2)
- CCND2 (cyclin D2)
- AFF1 (ALF transcription elongation factor 1)
- CIB2 (calcium and integrin binding family member 2)
- SMC1A (structural maintenance of chromosomes 1A)
- DTX2 (deltex E3 ubiquitin ligase 2)
- LIMK2 (LIM domain kinase 2)
- CCL5 (C-C motif chemokine ligand 5)
- CLEC1B (C-type lectin domain family 1 member B)
- PVR (PVR cell adhesion molecule)
- ECE2 (endothelin converting enzyme 2)
- HAVCR1 (hepatitis A virus cellular receptor 1)
- NR2E3 (nuclear receptor subfamily 2 group E member 3)
- IFNGR1 (interferon gamma receptor 1)
- IDUA (alpha-L-iduronidase)

Down-regulated or lower (54):
- FOLH1 (folate hydrolase 1)
- AIF1 (allograft inflammatory factor 1)
- IGF2R (insulin like growth factor 2 receptor)
- OR2J3 (olfactory receptor family 2 subfamily J member 3)
- CDK1 (cyclin dependent kinase 1)
- BSPRY (B-box and SPRY domain containing)
- ZNF93 (zinc finger protein 93)
- PPP2R5A (protein phosphatase 2 regulatory subunit B'alpha)
- ANKRA2 (ankyrin repeat family A member 2)
- AKAP9 (A-kinase anchoring protein 9)
- OGT (O-linked N-acetylglucosamine (GlcNAc) transferase)
- ATXN10 (ataxin 10)
- CCL18 (C-C motif chemokine ligand 18)
- ASMTL (acetylserotonin O-methyltransferase like)
- GBP1 (guanylate binding protein 1)
- ZSCAN16 (zinc finger and SCAN domain containing 16)
- ABCA4 (ATP binding cassette subfamily A member 4)
- ARHGAP35 (Rho GTPase activating protein 35)
- CDK18 (cyclin dependent kinase 18)
- ZNRF4 (zinc and ring finger 4)
- PLXDC1 (plexin domain containing 1)
- CD8B (CD8 subunit beta)
- SLC30A10 (solute carrier family 30 member 10)
- ZSCAN12 (zinc finger and SCAN domain containing 12)
- CRY2 (cryptochrome circadian regulator 2)
- POLR1HASP (POLR1H antisense, pseudogene)
- ZP2 (zona pellucida glycoprotein 2)
- ZNF839 (zinc finger protein 839)
- HNRNPL (heterogeneous nuclear ribonucleoprotein L)
- ZNF84 (zinc finger protein 84)
- CPEB1 (cytoplasmic polyadenylation element binding protein 1)
- FKBP4 (FKBP prolyl isomerase 4)
- ZRSR2 (zinc finger CCCH-type, RNA binding motif and serine/arginine rich 2)
- HMOX2 (heme oxygenase 2)
- KCTD12 (potassium channel tetramerization domain containing 12)
- URI1 (URI1 prefoldin like chaperone)
- DPP6 (dipeptidyl peptidase like 6)
- ETF1 (eukaryotic translation termination factor 1)
- RBKS (ribokinase)
- ZZEF1 (zinc finger ZZ-type and EF-hand domain containing 1)
- FRS3 (fibroblast growth factor receptor substrate 3)
- CEP83 (centrosomal protein 83)
- CROCC (ciliary rootlet coiled-coil, rootletin)
- ASGR2 (asialoglycoprotein receptor 2)
- KCNJ12 (potassium inwardly rectifying channel subfamily J member 12)
- ATP2B3 (ATPase plasma membrane Ca2+ transporting 3)
- PTMA (prothymosin alpha)
- NRG1 (neuregulin 1)
- LINC00574 (long independently transcribed non-coding RNA 574)
- ZNHIT1 (zinc finger HIT-type containing 1)
- BIN1 (bridging integrator 1)
- HLA-DRA (major histocompatibility complex, class II, DR alpha)
- ZYX (zyxin)
- ZPBP (zona pellucida binding protein)
